Auranofin_SW 1088
Homo sapiens, Harmonizome dataset Tahoe Therapeutics Tahoe 100M Perturbation Atlas

Auranofin perturbation in SW 1088 cell line (Tahoe Therapeutics)

Set type: drug perturbation
Association: gene-drug perturbation associations by differential expression of gene following drug perturbation
Measurement: gene expression by RNA-seq

Increased expression (100):
B2M NAMPT SPARC WTAP ZC3HAV1 HLA-A POTEF TMSB10 HSP90AA1 HLA-B FTH1 HNRNPC GAPDH MATR3 CDC73 EIF1 SETD5 LRRFIP1 UBE2H HILPDA RND3 PDIA3 RPL11 QKI RPL31
S100A10 ERO1A KMT2E HSPA9 NAP1L1 FTL UBC S100A6 RNF145 PFN1 RAB6A MORF4L1 NOP58 PTMA NEDD4L FNDC3A LGALS1 ITM2B NUP58 SPAG9 ADAM9 RAP1B NPM1 ANKRD11 RBM39
RIOK3 PELI1 SNX9 YWHAE ANXA5 RHEB PPIB P4HA1 SLC2A3 PRRC1 NMD3 TMEM165 RPL23 RNASE3 TMEM123 ACSL3 DENND4C RPS3 PRP4K ELOF1 HSPH1 CLU POLR2A C6orf62 CAPZA2
SFTPA2 UGCG ARPC1B ZC3H15 RPS6 MTF2 PSMA3 VMP1 TFG WDFY1 COG5 RPL9 PPME1 RPL36 SMAD4 RPL28 TFPI2 RPL12 SREBF2 IGFBP7 GOLGA4 XPO1 CTSD CYLD TNIP1

Decreased expression (100):
COL6A3, IGFBP3, NRXN3, CALD1, AHNAK, HSPA5, EXT1, CDK6, ERRFI1, PSD3, LOX, GLIS3, F3, ANKRD17, MYH9, ATXN1, ENO1, EFNA5, FAM13A, TFPI, RAD51B, HSP90B1, ITGA2, CYP1B1, MBD5,
PLOD2, CALU, COL1A1, AGAP1, NDRG1, TGFBI, TIMP3, EXOC4, AKAP9, CAV1, UACA, PHLDA1, SEMA5A, CADM1, TANC2, MICAL2, CDH13, TNS3, VCL, DST, GNB1, SERPINE1, KAZN, ERC2, TRIO,
COL5A1, DPYD, TPM4, GBE1, TTC3, CD44, FRMD4A, ARB2A, HIP1, ZMYND8, NAV1, STC1, GSE1, TENT5A, CD99, ITGB1, PDE10A, HIPK2, SMYD3, ITGA5, KCNMA1, RUNX1, ZKSCAN1, ARF4, SMAD3,
MYO9A, LMNA, STC2, LRBA, NALF1, ANO6, SNX29, TXNIP, ZBTB20, FHIT, ANXA2, RRBP1, MT2A, COL4A2, YWHAB, DNAH11, SSBP2, EGFR, MYCBP2, BNIP3L, CUX1, ALCAM, CCT6A, ACTG1, COG6
